# CACHD1

Organism: Homo sapiens
Source: Harmonizome dataset LINCS L1000 CMAP CRISPR Knockout Consensus Signatures
Set type: gene perturbation
Association: gene-gene associations by differential expression of gene A following perturbation of gene B
Measurement: gene expression by L1000 assay

cache domain containing 1.  (NCBI Entrez Gene Database, 57685)

Increased expression (250):
HERPUD1, CHAC1, XIC, METRN, FBXO11, SLC7A11, PTGS2, RNF167, DHRS2, DDIT3, STAT3, TSPAN8, ASS1, CAV1, HMGCS1, WARS1, DKK1, IFITM1, NEFH, JCHAIN, SLC30A1, NR4A2, MICAL2, ADGRG2, CADM1,
CHN1, ASNS, PMEPA1, SORD, CXCL13, MAN2A1, HSPA1A, ARG2, LYPD1, GPRC5B, FOSB, SLC3A2, DNAJB9, PCSK1, HSPA5, TNFSF10, VWF, TCIM, VAMP8, TRAM1, LGALS3BP, TMEM100, DNAJA1, HSPA6, ATF3,
CITED2, CALCA, CALCRL, COL15A1, SST, SEL1L3, CLEC2B, CPE, PSPH, UPP1, SNAP25, CASP2, DLX2, DCLK1, CNIH4, CDC6, DNAJB4, RPS27L, CCK, HSPE1, SSR4, PSAT1, PDIA3, TKTL1, ISG15,
SFTPB, LY96, CD55, RPS26, TAF9B, ORC1, MAFB, SLCO3A1, EPCAM, HSPH1, PPP1R15A, PTP4A1, BMP2, ZFAND5, GINS4, AGR2, CEBPB, BTG2, HHEX, IRS2, SARAF, ODC1, PAEP, PLK1, CHMP5,
NUDT4, ADPRM, REEP5, MCL1, JUNB, EIF5A, SLC35A3, CLU, RNASET2, PDCD4, KIF18A, PRKACB, CAV2, CTSW, BTG3, SKA1, ATF4, DAZAP2, SPC25, MSX1, SHCBP1, LYRM2, NBR1, CTNNAL1, BIK,
DLK1, ARMCX3, PTHLH, MNAT1, RFC5, MXRA5, KRT18, TENT5A, OSBPL10, HSPA4, S100P, HSPD1, PIGP, SCGB1A1, OGT, ABCG1, NFE2L2, COXFA4, CTH, AMPH, MBIP, BGN, SNAP23, ABHD4, CDKN1A,
NRBF2, MSLN, NDP, MYO1C, TAC1, ZNF532, SMC1A, ITPRID2, DMTF1, H2BC5, AVPI1, UBFD1, WT1, CALB1, SPINT2, CRISPLD2, COL4A5, ARNT2, LUM, RGS3, TMEM106B, MYH10, APOBEC3B, CYP4B1, TYROBP,
MCAM, HLA-DRA, TOB1, SEC61B, KDM6A, SNAI2, ERAP2, KLHL7, CYP51A1, IFI6, PTH2R, CDC37L1, CBLL1, MAGED2, MRPL18, ITGB3, CHST1, ID3, TCEAL2, CD93, PIGA, C6orf62, GUCY2C, EIF5, MAP4K4,
HSP90B1, TCTN3, CTNNB1, TAPBP, ELL2, RELB, ZBTB10, H2BC21, C8orf33, PLAU, NLGN4X, TARP, CNOT4, FOXF2, PHKA1, MMP11, BACH1, ST6GAL1, ELF1, TSPAN13, OGN, BDNF, PRDX2, IFIT2, HPRT1,
SPARCL1, ID1, RABGGTB, RHOB, MMP10, ATP6V0B, C11orf58, SULF1, EAPP, INTS7, LIAS, ARL6IP1, EGR2, CASP10, PGC, IGFBP1, CSGALNACT1, SLC35G2, MIS12, CFB, NPY1R, SH3GL2, SMAD6, CHKB, PPP1R2

Decreased expression (250):
S100A8, S100A9, CHI3L1, KRT14, KRT5, SPRED2, SFN, CEACAM5, SPRR1B, ANPEP, KRT6B, RPS4Y1, KRT15, PERP, KRT6A, HBB, MAP7, PROM1, TRIM29, CALML3, HOPX, AZGP1, CXCL14, AUTS2, APOD,
SERPINB5, SPRR1A, ATP6V1D, PI3, MEIS2, S100A7, PPL, S100A14, DIPK1A, PDGFRA, IPO13, F12, RHCG, MYB, NEBL, PLPP3, LTF, CXCL12, GABRP, WDTC1, SFRP1, BCL11A, TIMP3, FABP5, HPGD,
UCHL1, IDH2, LYPD3, CA12, KRT1, AOC1, CEACAM6, GNAS, EMX2, SPRY2, SPINK5, GATM, SPRR2B, MME, PITX3, AKR1C3, ADGRL2, EXPH5, IMPA2, SMAGP, HBD, LY6D, KRT16, SSBP2, CRNN,
VIM, CA2, SNCA, NFASC, DPYSL2, DLD, CD300A, EIF1AY, SPRR3, EMP1, PTK2B, NBEAL2, GAS1, TLE4, CDC20, MBTPS1, PKM, WASHC4, S100A12, KRT23, PSMD4, ZNF274, PCOLCE, RUBCNL, TYMS,
SLC5A6, ACAA2, ABCB1, TPPP3, SLURP1, LYN, ACADVL, GHR, IL1RN, SDC2, TMEM176A, GSTA4, ST14, AKAP8, LRIG1, FHL1, CLTB, LCN2, AREG, ALB, FASN, TMEM176B, BBOX1, KDM5D, PCOLCE2,
EHD2, MFHAS1, SERPINB4, NOVA1, LGR5, SLC4A2, STK38, LOXL1, FSD1, UBL3, SRPX, INAVA, HMGCS2, HDHD5, ACSL1, CCL19, SCGB2A1, NUP210, MAP2K1, MYCL, FOXG1, RIPK4, VAV3, YKT6, PFKM,
NQO1, NPRL2, FLNC, CLDN3, CPSF4, CUL9, CEACAM1, CRABP2, LMNB2, NETO2, ATP2C2, CTPS1, TCN1, AKAP1, DSG3, JUP, RAB25, SPRY4, CLDN4, MMP9, TCL1A, NDRG2, SERPINB3, PAPSS2, SYNE3,
ABHD2, CAMP, EFNB2, MCF2L, PCLAF, HMGA1, EHBP1, TWIST1, TCF4, DNMT1, DDR2, GBE1, CDC42EP3, SCGB1D2, PRUNE2, RNF43, SETBP1, PHLDA1, BPI, GRAMD4, PCCA, ADGRL3, TYRP1, SLC66A2, BLNK,
ATP1B3, TSPAN5, B4GALT5, ALDH3A1, SORBS3, CYP27A1, BSPRY, CTSD, DPEP1, CEACAM8, FCER1A, EPHB3, GNAL, CRYAB, DDX3Y, PLIN2, INTS1, ICMT, ECHDC2, DNALI1, MFAP5, ADAMTS5, DHFR, DPYD, NT5DC2,
MBL2, ADAMTS1, TENM4, CHST15, PLBD1, TACC2, ADM, PRKAR2B, SLCO4A1, ALDH4A1, LSR, DDAH2, SLC27A2, LSP1, TRAF3IP2, ZNF185, CSTA, FPR1, RUVBL2, TSPYL5, SOX11, APMAP, MNDA, TUBA1A, HOXB2

Link: https://ncbi.nlm.nih.gov/gene/57685
